Organism: Mus musculus (genes given as human orthologs)
Source: ChEA3 benchmark signatures
Content: genes that go down after a single transcription factor is knocked out, knocked down or overexpressed (GEO study)

Genes (226):
ACTB, ACTR2, ACTR3, ADCY7, AICDA, AKAP12, ANXA2, APOBEC1, ARHGDIB, ARPC3, B4GALT7, BACH2, BANK1, BCL6, BFSP2, BLNK, BMP2K, BPTF, BRD9, BSDC1, BTG1, BTLA, CAT, CBLB, CCDC71L,
CCNG2, CCNL1, CD19, CD2, CD200, CD22, CD53, CD72, CD74, CD79A, CD79B, CD81, CDC25B, CEP85, CEPT1, CFL1, CGGBP1, CHFR, CHSY1, CLIC1, CLK1, CMPK1, CNN2, CNP, CNST,
COMMD8, CORO1A, COX7A2L, CR2, CRIP1, CST3, CTSH, CTSO, CXCR4, CYTIP, DCAF12, DCK, DDIT4, DDX17, DDX5, DEK, DNMT1, DSTN, DYNLT3, EAF2, EGR1, EHD4, ELF1, EP300, EPPK1,
ERO1B, ESCO1, ETS1, FAM107B, FAM168B, FAM3C, FAM76B, FAS, FBXO11, FCRLA, FLI1, FOXP1, GCNT1, GCSAM, GGA2, GIMAP3P, GIMAP8, GMFG, GPBP1, GRIPAP1, GSN, HELZ2, HIPK3, HMCES, HMGN1,
HNRNPA2B1, HNRNPH3, HPSE, HSPA2, ICOSLG, IDH1, IGLC2, INTS6L, IRF2, JCHAIN, KLF6, KLHL24, KMT2A, LAPTM4A, LAX1, LBR, LMO2, LPIN2, LPP, LST1, LYN, MACF1, MALAT1, MALT1, MANEA,
MAP3K1, MAP3K5, MARCHF1, MBD2, MBD6, MCL1, MED13L, MKI67, MS4A1, MSN, MYL4, NCOA3, NEIL1, NEMP2, NLRC5, OSBPL8, OSTM1, OTUD1, PADI2, PAFAH1B3, PAIP2, PAN3, PDCD4, PIK3CG, PKIG,
PLEKHA2, POLD4, POLH, POLR2G, POU2AF1, PPP4R2, PPTC7, PRKCB, PRR13, PTBP3, PTPRC, PXDC1, PYHIN1, RASA3, RASGRP3, RASSF6, RERE, RETREG1, RFX5, RFX7, RGS13, RGS2, RNASE6, RNF111, RNF145,
RRM2B, SAMD9L, SAT1, SELENOP, SERINC3, SERINC5, SF3B1, SH3BGRL, SH3BGRL3, SHISA5, SLBP, SLC28A2, SLC30A5, SLC41A2, SMAGP, SMC4, SMCHD1, SMIM14, SNX2, SPIB, SRGN, SSH2, ST8SIA4, STMN1, SYPL1,
TASOR, TLR1, TMBIM6, TMEM131, TMEM64, TMSB10, TMSB4X, TPM4, TRAPPC8, TRIM56, TRIM59, TSPAN13, TUBA1A, TXNDC16, TXNIP, UAP1, UBE2H, VASP, VIM, XKRX, YEATS4, YPEL5, YTHDC1, YWHAZ, ZBTB18,
ZFP36L1

Experiment: MYC OE MOUSE GSE38304 CREEDSID GENE 1846 DOWN
